SYNCRIP OE human GSE4425 sample 110
Homo sapiens, Enrichr library Gene Perturbations from GEO

Study: GSE4425
Set type: genes differentially expressed after knockdown, knockout, mutation or overexpression of the named gene
Resource: http://www.ncbi.nlm.nih.gov/geo/

Up-regulated or higher (347):
ABCA1, ABHD17A, ACOT2, ACTG1, ACTR2, ADGRL2, ADPGK, AFG3L2, AGPAT2, AIF1, ALDH2, ALDOA, ALG5, ANXA2, AP1S2, AP2S1, APH1A, APLP2, ARFIP2, ARHGDIA, ARPC3, ARPC4, ASAH1, ASMTL, ATP5F1C,
ATP5MC3, ATP5MG, ATP5MJ, ATP5PB, ATP5PD, ATP6AP1, ATP6V0B, ATP6V0C, ATP6V0D1, ATP6V1F, AURKA, AZU1, B2M, BAG1, BEX3, BLCAP, BSG, BUD23, BZW1, C1orf54, C8orf33, CAB39, CALM2, CAP1, CAPNS1,
CCNB1, CCNB1IP1, CCNC, CCND3, CCR1, CD53, CD63, CD74, CD81, CD93, CD99, CDC20, CDC50A, CEBPA, CFL1, CHCHD2, CHI3L1, CIRBP, CKAP4, CKLF, CLIC1, CMTM6, CNBP, COPE, CORO1A,
COTL1, COX4I1, COX5A, COX6C, COX7A2, COX8A, COXFA4, CRIP1, CSF1R, CSNK2B, CST3, CTSB, CTSC, CTSD, CTSH, CYB5R3, CYBA, CYC1, DAP, DAZAP2, DCTN3, DDX21, DDX39A, DDX5, DENND5A,
EFHD2, EIF1, EIF3K, EIF4G2, EIF4H, ELANE, EMP3, ENO1, ENY2, FABP5, FAU, FCER1G, FCGRT, FIS1, FTH1, FTH1P5, FTL, FXYD5, GABARAP, GAPDH, GNB1, GNB2, GPSM3, GPX1, GPX4,
GRINA, GRN, GSTM2, GSTO1, GSTP1, H1-10, H2AC19, H2AZ1, HCK, HCLS1, HDGF, HEXB, HINT1, HLA-A, HLA-B, HLA-C, HLA-E, HLA-G, HMGA1, HMGB1, HMGB2, HMGN2, HMGN3, HNRNPA1, HNRNPA1P10,
HNRNPAB, HNRNPK, HSPA5, IDH2, IER2, IFI30, IFITM3, IFNAR2, IFT25, IPCEF1, IRAK1, ITGB2, ITM2B, ITM2C, JUND, KCMF1, KPNB1, KRT10, LAMP1, LAP3, LAPTM5, LASP1, LBR, LDHA, LGALS9,
LIMS1, LMNA, LMO2, LOC100507620, LRRC59, LSM7, LST1, LY75, LYN, MACROH2A1, MAN2B1, MAP7D1, MAPK6, MARCKSL1, MEF2C, MGAT1, MSN, MTCH1, MTX1, MYO1F, NBPF10, NCAPG2, NCF4, NDUFC2, NDUFS5,
NDUFV2, NFKBIA, NID1, NIPSNAP2, NME1-NME2, NME4, NOP53, NPC2, NPTN, NRDC, NSMAF, NUSAP1, OAZ1, OS9, P4HB, PARL, PBX3, PDLIM2, PEBP1, PFDN5, PFN1, PKM, PLIN3, PLK1, PMS2P1,
PMS2P5, PMS2P6, POLR2B, POLR2J, POMP, PPCS, PPIH, PRDX4, PRMT1, PRR13, PSAP, PSMA1, PSMA3, PSMA6, PSMB1, PSMB10, PSMC1, PSMD14, PTBP1, PTPN6, PTPRC, PTTG1, QARS, QSOX1, R3HDM4,
RAB11FIP1, RAB1B, RAB31, RAB5C, RAB8A, RAC1, RAP1B, RBM3, REEP4, RGS19, RHOC, RHOG, RIMS3, RNASET2, RNF11, RNF4, RPL15, RPLP0P6, RPS26, RPS6KA4, RTCB, S100A4, S100A6, S100A8, S100A9,
S100P, SAE1, SCNM1, SEC31B, SEM1, SEMA4C, SEPTIN2, SERINC1, SF3B5, SFPQ, SH2B3, SH3BGRL3, SHC1, SHLD2, SLC12A7, SLC15A3, SLC25A3, SLC25A5, SLC25A6, SLC2A4RG, SLIRP, SLX1A, SMYD3, SNHG32, SNRPB,
SREBF1, SRSF2, SULT1A1, SUMO3, SYNGR2, TAGLN2, TCEAL4, TCF25, TGFBI, THBD, TIMP1, TIMP3, TMBIM4, TMSB10, TMSB4X, TNPO1, TOMM20, TPI1, TRIB3, TRIT1, TRMT5, TSNAX, TUBA1A, TUBA1B, TUBA1C,
TUBB4B, TUBB6, TYMS, TYROBP, U2AF1, UBE2E1, UBE2E3, UBE2M, UBE2V1, UQCR10, UQCRFS1, VAMP7, VAT1, VPS37C, VPS51, VRK1, WDR45B, YWHAQ, ZDHHC7, ZMPSTE24, ZNF207, ZYX

Down-regulated or lower (253):
FDFT1, IPO7, RUBCNL, TIMM8B, XPO1, RPL7A, NEK7, VAMP8, RPS3A, CHORDC1, MRPL24, AGPAT1, G3BP1, MLEC, PTMA, ARHGAP15, CAT, MICAL1, TREM2, NUDT3, TXNIP, LAMP5, SEL1L3, MTHFD2, JTB,
ACADM, RPLP0, MCM6, KDM4A, MRPL18, RPL13, RAN, UQCRQ, TPP1, SOD1, RPL23A, EEF1G, CCT6A, BST2, TMEM258, GTF3A, TALDO1, OPHN1, PSMA7, HEBP2, PLAC8, NARS1, S100A11, SMC4, MS4A3,
RPL32, MSMO1, ORMDL2, RAC2, HSPA8, RPL39, NONO, RPL34, MTHFD1, SHOX2, SNX3, SNRPD2, EPRS1, SPCS2P4, SELENOT, ACTN1, XPOT, PPA1, PABPC1, CNIH1, MCCC2, ELAVL1, DHCR24, RPS20, MS4A6A,
GNPAT, MYB, CKS2, PTGES3, TARP, TENT5A, SUMO2, CLK2, RNASE2, GABARAPL2, CAPRIN1, RPS23, SERPINB2, SLC35A1, TDRD7, STT3A, DENND2D, RBM10, PYGL, FAR2, KIAA0930, MAT2B, CPNE1, MSRB1, HSPD1,
KDM5D, SERBP1, INSIG1, SQLE, DDX17, SLC39A14, HSPB1, SPG11, MYC, CSTA, ANP32B, CEBPB, ARHGEF2, POP5, TFRC, CACYBP, IARS1, RPLP1, CCT8, LGALS1, ARL8B, GNG5, RPL41, VLDLR, PHGDH,
CNPY3, CCT3, FOXD1, LTA4H, EIF4A2, HMGCR, DNAJA1, ERP29, RPS18, HNRNPU, ODC1, RLIM, LAIR1, MCM2, TXNL1, MRPL33, CCT5, REXO2, PTMAP5, RPL36A, HNRNPC, CEPT1, CEBPD, H3P6, MDH1,
YBX1, NREP, MEST, PCBP1, SELENOW, RPS8, RPS4Y1, TRMT112, HSD17B4, CYP51A1, SRGN, SAMHD1, INTS13, MNDA, HSPA1A, TRGC2, ABHD3, RNH1, HSP90AA1, MT1E, MFSD1, CUTA, ACTR3, PSME1, EIF3E,
TOMM7, RPL5, TNS3, HSPE1, PSAT1, EIF4A1, UGP2, AKR7A2, INTS8, COPS5, ERLIN1, AARS1, DYNLL1, CCT4, NFYC, RNASE2CP, PCYOX1L, IDH1, RSRP1, EEF1A1, SLC38A2, RPL3, BANF1, PGLS, SERP1,
SLC75A1, MORF4L2, DHRS9, CCNI, TARS1, SNRPD3, ST13, PARK7, PPT1, HSPH1, RPL30, CLINT1, CA2, RPL8, RPS6, AGPAT5, HMGN1, NPIPA1, IMPDH2, HSP90AB1, GLO1, ASS1, RPS2, CTSG, DPYD,
PCLAF, PRTN3, DCP2, PPIA, ZNF692, VPS35, MCM3, AHSA1, NDUFB2, SERPINH1, RPS27, NUP37, NDUFB5, RPS7, RPS15, RAB32, APOC2, PKD1P1, GOLGA8H, RPL31, LMAN2L, DTL, CSTB, LYST, CCT7,
NMI, MORF4L1, UBB
